Organism: Homo sapiens
Source: Enrichr library LINCS L1000 Chem Pert
Set type: genes differentially expressed after treatment with a drug or compound
Resource: https://clue.io/

Up-regulated or higher (129):
AASS ACD ACTL7A ADRA1A ARHGEF12 ARSD BRD3OS CAD CCND2 CEP76 CMAS COPS7B CPD CPOX CTNNAL1 CTSL CUL9 CXCR4 CXCR5 CYP2E1 DEFB1 DNMT1 DYNC1LI2 ETS1 FBLN2
FBXO21 GLRX GMNN GNG5 HACL2 HSPG2 HTR5A HUNK HUS1 IDS IGHMBP2 IGKC IL12A IL16 IMPG1 IPO9 IQSEC3 IREB2 ITGB1BP1 ITSN1 ITSN2 KAT7 KATNA1 KCNMA1 KCNS1
KDM4A KDM6A KHDRBS3 KIF22 KLHL26 KLHL9 KRAS LMX1B MACO1 MARS1 MLEC MOG MPP3 MPZL1 MSX1 MYCBP NEMP1 NFIB NPEPL1 NPHP4 NPTN NR0B1 NR0B2 NR3C1 NRG1
NRXN2 OR10J1 P2RY13 PAH PARM1 PATJ PAX4 PCBD1 PCLAF PCNA PCSK2 PGAM1 PHKA1 PLCE1 PLEKHH3 PNP PPP1R14B PRPF18 PRPF4 PRY PSG3 PTMA RBKS REEP4 RPA1
RPAIN RREB1 SEC63 SFRP1 SIGLEC8 SNX11 SPICE1 SYNRG TAPBPL TBC1D1 TJAP1 TLE4 TM4SF1 TNFRSF9 TOMM34 TRAPPC6A TXNRD1 UBR7 UGDH USP15 WASHC3 WDR7 WSB1 XK YME1L1
ZNF10 ZNF362 ZNF93 ZRSR2

Down-regulated or lower (70):
TMED10 CANX DAP BNC2 MAGEB2 TNFRSF4 JMJD6 CDK1 PRKAR1B ACYP2 AMBN BCLAF1 EHD1 ATXN7L1 CSTF1 COQ8A EHMT1 TSPOAP1 CDK2 FGA PUM2 ARTN AGAP2 GULP1 ATP4A
ESRRA KDSR CRYZL1 CYTL1 CLXN ASMTL CREBBP RACK1 CYP2A7 ABHD5 ACACB CSH1 PIK3R3 EPHA7 WIPI1 AP1S2 BABAM2 EGR4 ERG DEPDC5 UFM1 KLF3-AS1 BBX AKR1C1 C6orf62
DOK4 CCL5 BUB1 CCNF REX1BD FAM215A ADCY2 CPSF1 FBXO38 CIB2 ZNF91 PGCKA1 VPS28 QTMAN DNAL4 MAST2 PPP1R17 DHRS2 AURKA USP14

Gene list: CPC002 HA1E 24H-oxymetazoline hydrochloride-10.0
